Gene set: CB-55-GX92_0.1uM
Species: Homo sapiens
Database: Harmonizome dataset NIBR DRUG-seq U2OS MoA Box Gene Expression Profiles
Description: Dose=0.1uM, Lfa703, LFA-1/ICAM-1 Interaction Inhibitors targeting ITGAL, ITGB2 (Novartis, 449169)
Link: https://pubchem.ncbi.nlm.nih.gov/compound/449169
Set type: drug perturbation
Association: gene-drug perturbation associations by differential expression of gene following drug perturbation
Measurement: gene expression by RNA-seq

Increased expression (2):
- CCT7 (chaperonin containing TCP1 subunit 7)
- RPL38 (ribosomal protein L38)
